Organism: Homo sapiens
Source: Enrichr library LINCS L1000 Chem Pert
Set type: genes differentially expressed after treatment with a drug or compound
Resource: https://clue.io/

Up-regulated or higher (58):
- ACP1 (acid phosphatase 1)
- ADH5 (alcohol dehydrogenase 5 (class III), chi polypeptide)
- AK2 (adenylate kinase 2)
- AKR1C2 (aldo-keto reductase family 1 member C2)
- AMACR (alpha-methylacyl-CoA racemase)
- AMT (aminomethyltransferase)
- AMZ2 (archaelysin family metallopeptidase 2)
- APOC4 (apolipoprotein C4)
- ARHGAP25 (Rho GTPase activating protein 25)
- ARID5A (AT-rich interaction domain 5A)
- ASGR2 (asialoglycoprotein receptor 2)
- ASRGL1 (asparaginase and isoaspartyl peptidase 1)
- ATXN7L1 (ataxin 7 like 1)
- BCR (BCR activator of RhoGEF and GTPase)
- BLNK (B cell linker)
- BLOC1S1 (biogenesis of lysosomal organelles complex 1 subunit 1)
- C5 (complement C5)
- CACYBP (calcyclin binding protein)
- CALM1 (calmodulin 1)
- CBFA2T2 (CBFA2/RUNX1 partner transcriptional co-repressor 2)
- CBLL1 (Cbl proto-oncogene like 1)
- CCDC144A (coiled-coil domain containing 144A)
- CCL25 (C-C motif chemokine ligand 25)
- CD47 (CD47 molecule)
- CEP97 (centrosomal protein 97)
- CLN5 (CLN5 lysosomal BMP synthase)
- COQ8A (coenzyme Q8A)
- CPA4 (carboxypeptidase A4)
- DCAF10 (DDB1 and CUL4 associated factor 10)
- DNMT3L (DNA methyltransferase 3 like)
- DSG2 (desmoglein 2)
- EDA (ectodysplasin A)
- EPN2 (epsin 2)
- FSCN1 (fascin actin-bundling protein 1)
- FUBP1 (far upstream element binding protein 1)
- HCRTR2 (hypocretin receptor 2)
- HESX1 (HESX homeobox 1)
- IFNA2 (interferon alpha 2)
- JUN (Jun proto-oncogene, AP-1 transcription factor subunit)
- MAIP1 (matrix AAA peptidase interacting protein 1)
- MBNL2 (muscleblind like splicing regulator 2)
- MISP (mitotic spindle positioning)
- MNAT1 (MNAT1 component of CDK activating kinase)
- NAXD (NAD(P)HX dehydratase)
- PLS1 (plastin 1)
- PRB1 (proline rich protein BstNI subfamily 1)
- PRKAG2 (protein kinase AMP-activated non-catalytic subunit gamma 2)
- PTK2B (protein tyrosine kinase 2 beta)
- RBM15B (RNA binding motif protein 15B)
- RRP8 (ribosomal RNA processing 8)
- SMC1A (structural maintenance of chromosomes 1A)
- SNCA (synuclein alpha)
- STX1A (syntaxin 1A)
- SYNGR3 (synaptogyrin 3)
- TMEM258 (transmembrane protein 258)
- TPM1 (tropomyosin 1)
- TRIM13 (tripartite motif containing 13)
- ZNF821 (zinc finger protein 821)

Down-regulated or lower (10):
ACKR4 AIF1 ATP2A3 BDH2 COX7C DYNLL1 EED OR7C1 PIGF RBL2

Set: CPC004 HT29 6H-sirolimus-10.0
